# CPC006 MCF7 6H-parthenolide-10.0

Organism: Homo sapiens
Source: Enrichr library LINCS L1000 Chem Pert
Set type: genes differentially expressed after treatment with a drug or compound
Resource: https://clue.io/

Up-regulated or higher (109):
- LOXL1 (lysyl oxidase like 1)
- HFE (homeostatic iron regulator)
- CCR9 (C-C motif chemokine receptor 9)
- B9D2 (B9 domain containing 2)
- DMWD (DM1 locus, WD repeat containing)
- AGRN (agrin)
- ERLIN1 (ER lipid raft associated 1)
- NOSIP (nitric oxide synthase interacting protein)
- ASRGL1 (asparaginase and isoaspartyl peptidase 1)
- ADAMTS8 (ADAM metallopeptidase with thrombospondin type 1 motif 8)
- KLHL21 (kelch like family member 21)
- CLEC16A (C-type lectin domain containing 16A)
- PIP4K2B (phosphatidylinositol-5-phosphate 4-kinase type 2 beta)
- NPBWR2 (neuropeptides B and W receptor 2)
- DYNC2LI1 (dynein cytoplasmic 2 light intermediate chain 1)
- LAP3 (leucine aminopeptidase 3)
- AOX1 (aldehyde oxidase 1)
- HLF (HLF transcription factor, PAR bZIP family member)
- ADAM10 (ADAM metallopeptidase domain 10)
- DEXI (Dexi homolog)
- CNMD (chondromodulin)
- DSG2 (desmoglein 2)
- PLP1 (proteolipid protein 1)
- CCDC22 (CCC complex scaffolding subunit CCDC22)
- TRIM13 (tripartite motif containing 13)
- CRKL (CRK like proto-oncogene, adaptor protein)
- ZNF586 (zinc finger protein 586)
- CDHR1 (cadherin related family member 1)
- DTL (denticleless E3 ubiquitin protein ligase adapter)
- NREP (neuronal regeneration related protein)
- HSPH1 (heat shock protein family H (Hsp110) member 1)
- OGFOD2 (2-oxoglutarate and iron dependent oxygenase domain containing 2)
- NR2F6 (nuclear receptor subfamily 2 group F member 6)
- ABCA1 (ATP binding cassette subfamily A member 1)
- EPOR (erythropoietin receptor)
- EMILIN1 (elastin microfibril interfacer 1)
- ALDOB (aldolase, fructose-bisphosphate B)
- ACACA (acetyl-CoA carboxylase alpha)
- HERC6 (HECT and RLD domain containing E3 ubiquitin protein ligase family member 6)
- GRM1 (glutamate metabotropic receptor 1)
- DAZAP2 (DAZ associated protein 2)
- ECD (ecdysoneless cell cycle regulator)
- NRL (neural retina leucine zipper)
- DDX18 (DEAD-box helicase 18)
- PLS3 (plastin 3)
- NOC2L (NOC2 like nucleolar associated transcriptional repressor)
- STIMATE (STIM activating enhancer)
- CCL25 (C-C motif chemokine ligand 25)
- SYNGR3 (synaptogyrin 3)
- OR2J3 (olfactory receptor family 2 subfamily J member 3)
- BNC2 (basonuclin zinc finger protein 2)
- BTN3A3 (butyrophilin subfamily 3 member A3)
- MELK (maternal embryonic leucine zipper kinase)
- AMT (aminomethyltransferase)
- PTK2B (protein tyrosine kinase 2 beta)
- AASS (aminoadipate-semialdehyde synthase)
- ANGEL2 (angel homolog 2)
- ELAVL1 (ELAV like RNA binding protein 1)
- HSP90B1 (heat shock protein 90 beta family member 1)
- ITGB3 (integrin subunit beta 3)
- SLC27A3 (solute carrier family 27 member 3)
- CYLD (CYLD lysine 63 deubiquitinase)
- EPS8 (EGFR pathway substrate 8, signaling adaptor)
- CBX3 (chromobox 3)
- FGL1 (fibrinogen like 1)
- BSPRY (B-box and SPRY domain containing)
- SH3BP5 (SH3 domain binding protein 5)
- HNF4G (hepatocyte nuclear factor 4 gamma)
- GPC1 (glypican 1)
- CDC40 (cell division cycle 40)
- ELAC2 (elaC ribonuclease Z 2)
- CD40 (CD40 molecule)
- SMC1A (structural maintenance of chromosomes 1A)
- CRTC3 (CREB regulated transcription coactivator 3)
- FH (fumarate hydratase)
- CAPN7 (calpain 7)
- CDKN2A (cyclin dependent kinase inhibitor 2A)
- MAIP1 (matrix AAA peptidase interacting protein 1)
- LYRM1 (LYR motif containing 1)
- BICD2 (BICD cargo adaptor 2)
- SLC30A10 (solute carrier family 30 member 10)
- BAX (BCL2 associated X, apoptosis regulator)
- PRPF18 (pre-mRNA processing factor 18)
- DNAH9 (dynein axonemal heavy chain 9)
- DICER1 (dicer 1, ribonuclease III)
- IGHM (immunoglobulin heavy constant mu)
- MBNL2 (muscleblind like splicing regulator 2)
- GRN (granulin precursor)
- AMZ2 (archaelysin family metallopeptidase 2)
- AURKA (aurora kinase A)
- PKP3 (plakophilin 3)
- ARHGEF3 (Rho guanine nucleotide exchange factor 3)
- PNLIPRP2 (pancreatic lipase related protein 2 (gene/pseudogene))
- TRAK2 (trafficking kinesin protein 2)
- AP2S1 (adaptor related protein complex 2 subunit sigma 1)
- ANK1 (ankyrin 1)
- EP300 (EP300 lysine acetyltransferase)
- FGF5 (fibroblast growth factor 5)
- PAX8 (paired box 8)
- SPACA9 (sperm acrosome associated 9)
- TLCD3A (TLC domain containing 3A)
- ALDH1B1 (aldehyde dehydrogenase 1 family member B1)
- GMPPA (GDP-mannose pyrophosphorylase A)
- DKFZP434A062 (uncharacterized LOC26102)
- ACSBG1 (acyl-CoA synthetase bubblegum family member 1)
- DMAC2L (distal membrane arm assembly component 2 like)
- CCR3 (C-C motif chemokine receptor 3)
- DBH (dopamine beta-hydroxylase)
- TMEM258 (transmembrane protein 258)

Down-regulated or lower (96):
ADAMTS7, ADK, ALDH3B1, ALDOA, ALDOC, ALPL, ARHGDIA, ARID3B, ARID5B, ASB4, B4GALT7, BABAM2, BCL6, CA4, CACNA1I, CACNA2D1, CALM1, CAPN9, CAPNS1, CAPRIN1, CCDC33, CCDC40, CCR1, CD320, CD3G,
CLCNKB, CLEC1B, COL4A3, COMT, COPB2, COPS7B, COPS8, COX7B, CPSF7, CSGALNACT2, CTTN, DCP1A, DCPS, DEFB1, DHX38, DNAH6, DRD2, DSP, DUSP1, ELK4, ESRP2, EYA2, GABBR2, GFPT1, GNPAT,
GOLGA1, GPAA1, GPD2, GPR161, HFE, HOXB8, HPCAL4, HRH3, HSPG2, IGSF3, IL1R1, KCNA2, KCND2, KLHL22, KLK13, LYST, MYO10, NPM1, OR10J1, PDE4DIP, PHC1, PLEKHH3, PMS2P3, PPID, PPP2R5B,
PRMT8, SGF29, SHTN1, SKP1, SLCO5A1, SNTB2, SPAG7, STAT5B, SULT1E1, TACC2, TMCO1, TRAPPC6A, TSNAXIP1, URI1, ZNF132, ZNF451, ZNF821, ZSCAN18, ZSCAN2, ZSCAN5A, ZSWIM1
